CRCGN015_MCF10A.TP53.M_24H:E16
Homo sapiens, Harmonizome dataset Carcinogenome Chemical Perturbation Carcinogenicity Signatures

propyl gallate 100.46 um perturbation at 24 h in MCF10A.TP53.M (Carcinogenome)

Set type: small molecule perturbation
Association: gene-small molecule perturbation associations by differential expression of gene following small molecule perturbation
Measurement: gene expression by L1000 assay

Increased expression (731):
MTHFD2, HMOX1, AARS1, TXNRD1, COMP, SLC1A4, NLRP4, PCK2, PYCR1, GLRX, DNAJB2, LOC128125814, SERPINE1, GFPT1, EGR1, NCK2, SLC3A2, SQSTM1, SLC7A11, NUCB2, PSAT1, RAP1GAP, SYNGAP1, ARHGEF2, CCNA1,
ATF4, VSIG2, SARS1, PMAIP1, ABHD4, ASNS, PHGDH, CHAC1, SHMT2, DDX10, GRB10, NPC1, GARS1, UGDH, STXBP1, XPOT, WIF1, TRIB3, TRIB1, RELB, TIMP2, STC2, SLC1A5, ADAM10, EDEM1,
LARP6, PPARG, DNAJB9, CARS1, FHL2, HDAC5, INPP4B, VPS51, POLD4, CEBPG, MARS1, UPP1, ATF3, AXIN1, CAMTA2, STX5, GADD45A, GTPBP2, FOS, TTC17, CTSL, SLC35B1, TES, CHIC2, IFRD1,
LOC102724560, MAFG, P3H1, HSPA13, P2RX4, HAX1, EPS8, ZFAND1, CDK5RAP3, PPP1R15A, CALU, PRAF2, ANO10, IL1B, KEAP1, PARP6, ACTMAP, HSPA5, HMGCR, KLK1, EGR4, KCMF1, KLHDC2, ESRP1, GAB2,
ANKRD11, GFOD1, CDPF1, RNF41, ALAS1, AK5, YARS1, CSRNP2, VPS11, PGGHG, AGO4, WFS1, CSNK1E, EIF4EBP1, FOSL1, KDM7A, RPS6KA2, ITCH, HBEGF, POLR3D, P4HA2, GABARAPL1, MMAB, MAN2C1, CHMP4B,
LIN7A, NBAS, TNFAIP6, TAOK3, ACAA1, MUS81, CIRSR, EGR3, HDLBP, SH3BP5, FDFT1, SYT1, TCP11L1, ACADVL, SLC17A7, FYN, HERPUD1, ALCAM, DOCK5, PPIB, RMC1, CDK5RAP2, NAT9, EIF4A2, HERC6,
NFIL3, STX1A, TALDO1, CLCN6, INPP1, WIPI1, SPAG7, CREB3L2, VLDLR, LOC114841035, ANKZF1, RNF24, MYH9, EPHA2, ASB8, TMEM140, RALA, GID4, MTFR1, EIF2AK3, NUPR1, PLAUR, H1-0, TESK2, AKR7A3,
MTIF2, CEP57, FOSB, ROCK1, STT3A, RUSC2, TFE3, CTBS, VEGFA, PPP2R5E, LRIG3, MFGE8, TMED5, BHLHE40, FKBP11, BCAT1, GMPPA, MPST, SLC35A3, CHST7, JMJD1C, RCN1, CEMIP, CSGALNACT2, PDGFA,
SLC67A1, MAN1B1, KIF5A, OXSR1, TBC1D17, OSBP, PYGB, ARSA, SERPINI1, CNPY3, CCN2, PLAAT3, LIN37, POLI, FOXJ3, TNFRSF11B, RCN3, FBXW7, PLK2, SPAG9, CCPG1, SLC35A1, CTC1, EFHD1, DENND4B,
KDSR, SIRT1, PHLDA3, G0S2, KIF21B, TRIM8, DUSP5, BSDC1, TSPOAP1, NPTXR, ZFPL1, PACS2, DUSP8, CDC42EP3, PHF20L1, ST3GAL1, MAFF, LOC102724023, CD55, LYPLA1-TCEA1, PLK3, TSC1, NARS1, COLGALT2, NRBF2,
CTAGE8, RNF103, WARS1, BTG1, TBCE, IL1RAPL1, WDR13, THBS3, SLC12A6, PLEKHO2, ADAP1, SLC75A1, SLC43A1, IQSEC1, GRM3, CGRRF1, FN1, CDC25B, CALCOCO2, PLEKHF1, SLC6A9, CLIP4, GPC1, ZPR1, MACIR,
SMCO4, KDM6B, SPINT1, KLF13, IDUA, NR1D1, AOC1, ZFP36, AVPI1, TUFT1, DKK1, TBPL1, EIF1, GOLT1A, GRAMD2B, RABGGTB, NOTCH1, XYLT1, HMGCL, LMBR1L, MYO5A, ABL2, CCL3L3, CLDND1, RB1CC1,
NT5E, UNC5B, STAMBP, TIMM22, PLXND1, NFE2L1, TMEM41B, BAMBI, HYI, GCLM, HOMER1, PLEKHM2, RAB6A, RAP1GAP2, MYO1F, GABPB1, DLGAP4, PDLIM1, TCIRG1, R3HDM2, ACAN, LCAT, SPSB3, BEST1, PADI2,
CYTH2, CNMD, SLC7A1, CXCL3, ASS1, ENDOD1, ST6GALNAC2, ARHGAP32, BRAF, TM6SF1, RCBTB2, MED13, CDH4, AKTIP, EPRS1, CRY2, BSN, LETMD1, PTGS2, USP3, OPLAH, LEFTY1, PLCD1, CAPRIN2, AHNAK,
OSGIN1, STX3, OMG, MPPED1, STK16, COL16A1, KLF4, LRP10, YJU2B, NOP53, TNFRSF10B, SIRT3, CALHM2, BICRA, RHBDF1, SERPINH1, KRT8, RBM6, GRIN2C, RFNG, PPP3CA, SLC38A2, ITGAX, IER3, CABYR,
COPZ2, ARPP21, GDPD3, MEPE, PLEC, NEO1, TJP1, WBP4, MAN2A1, CLDN4, ZFPM1, GRIN2A, ADAMTS2, SPATA20, ARC, ASPSCR1, COL8A2, RBP4, TMEM184B, PNKP, RPS6KA6, RLF, MATN3, CLMN, PCCB,
PGPEP1, BNIP3L, METTL25B, YIPF4, LY96, TGIF1, DNAJC10, EMX2, SULF1, ERMP1, NGF, MACROD1, GPA33, CDK7, PRRG1, MUC13, INHBE, TAF1D, ITGA5, RASL11B, PARP8, CCDC92, RHOC, RTCA, PHLDA2,
MAP4K4, MANBA, ATXN3, RIOK3, EIF3H, OLAH, SEMA3B, VPS9D1, CREB5, ODR4, MICU1, TLR6, SYF2, ULK1, FICD, ZNF165, CCN4, SSR3, MED8, BET1L, CDK19, ZCCHC8, FBXO2, TRIM13, CCDC28A,
MPPE1, ZYX, SZT2, ARCN1, PSEN1, IER5, ANKRA2, VPS4A, RBCK1, OR10H3, FUT4, BMP6, PLA2G6, IFI6, NMRK1, DTX4, SPATA2L, RIPK2, CNNM4, TPM1, DDRGK1, PPCDC, NCOR1, SMIM5, DLX5,
INHBA, SEL1L, SUPT3H, ARID4B, COPB1, SLCO4C1, INPP5K, C1GALT1, MAST3, TTLL4, MINDY2, MKRN1, UNC50, CLK3, PRKRA, EGFR, ENTREP1, CCDC90B, GCC2, RHOF, HPCAL1, LIF, CYRIA, PF4, COL5A3,
AGTPBP1, SCAND1, GALNT10, CADM1, RAB15, ATG13, MOBP, EIF2S2, MBNL2, NTSR2, NPIPB5, KRT83, FUT1, GRAP2, RBM28, LTK, EXOC3, TMEM59, WNT11, IRF7, RPN1, SMPDL3B, HYOU1, BAX, RBBP8,
PLEKHG3, GPX2, CPED1, ANTXR1, ERCC6, TBL1XR1, GSE1, FNBP4, EVA1B, OVOL1, FYB1, MEF2D, CORO1C, ERBIN, SARAF, SERINC1, UBXN1, EIF2B4, SNAI1, CNNM2, PFDN2, CD9, ANKRD44, TMEM39A, PAAF1,
SDC2, ERP29, NCOA3, DUSP6, ADORA2B, STIM1, SNCB, ENPP1, DVL1, FOXG1, PTK2B, AMZ2, AP1G1, SEC31B, EZH1, NPPA, PTBP2, ITFG1, AGAP1, PDCD1LG2, JOSD1, RGS4, ASAP2, CD44, ADAMTS5,
PTPN3, MAP1B, PIGV, PIK3C2A, ALOXE3, TARS1, LPAR1, MMP17, ADM, SYNE3, ADGRG3, MKNK1, CD1B, CDK5R1, MAPK8, GSTM3, FST, ELMO3, CXCL2, AFF4, RELA, SLC2A10, KIF13B, MT1G, PTPN14,
MAG, VPS37C, PRR36, UCK2, PLS3, SMURF1, UGGT1, MKLN1, PCOLCE, RAPGEF6, TBC1D15, IFFO1, ABCC8, NDEL1, RAB3GAP1, CCDC88C, TOR1A, CUL7, DDN, ATP9A, SLC2A3, ELL2, ARID3A, ACAP2, UBE2Z,
TIPARP, ZFYVE9, PRRX2, PKN1, IL1A, B3GAT1, SIPA1L1, CDC50B, PCBP3, NADSYN1, CSDC2, RYBP, USP25, PYHIN1, RABGGTA, CDKN2D, MKNK2, PABPC3, MAP1LC3B, KAT5, ACOX1, UFM1, ADRA2C, MICAL2, TRPV6,
NDRG1, NMNAT2, ANKRD40, ATG2A, CLDN7, NEDD9, FBXL12, ARL4D, SHC1, SPINK4, ISG15, S100P, POU6F1, KCTD14, TGFB1I1, CSF3R, KCTD11, TFF3, OSGIN2, SOWAHC, ARFGEF1, KCNG1, FGF20, TNFRSF12A, ABCC3,
PRSS8, MT1E, THBD, CACNB4, LAMB3, CLIP1, INSR, GPATCH2L, PCDHGA5, SLC22A17, CCDC59, RASL10A, DUSP4, ATP8B1, TNIP1, GAREM1, TRPA1, SPTAN1, ACTR1B, SLC30A4, NAPG, TSG101, TSPAN5, DHRS7, VEGFC,
P4HB, PGAP6, NLRX1, MUC1, ACSS3, SLC17A3, ATG9A, CD244, MYO18A, RASAL2, APPL2, JARID2, IGF2R, COPG1, MED15, PHIP, TSC22D3, MED13L, AMOTL2, CAPN1, SLC12A5, LRP12, DMTF1, POMT1, RSF1,
ARHGAP5, SSR2, NECAB2, OSBPL9, FDX1, GAS6

Decreased expression (899):
POLE2, STMN1, MCM3, PCNA, MYBL2, HOXA5, GINS2, DCK, NT5DC2, CRYZ, HSPA1A, HDAC2, UQCR10, HSPB1, ZNF274, TARBP1, RPA3, RUVBL1, ASF1B, CENPM, TMEM50A, MCM6, FABP5, DYNLT3, CETN2,
PSME3, CDC45, PARP1, FEN1, NSDHL, TTC27, POLE3, GINS1, GINS3, NLRP2B, ANKRD10, TSEN2, PAFAH1B3, RNASE7, RFC2, GTF2A2, NUP85, CHAF1B, POLR1A, MRPL12, CDC23, ITGAE, FASTKD5, S100A4, KIF20A,
NASP, DTL, VAT1, TSPAN3, DCTPP1, CDK2, DSN1, CHAF1A, TMEM14A, IARS2, CIAPIN1, AMDHD2, STXBP2, OAT, ADI1, COX16, HAT1, TUBB6, OIP5, VBP1, SRSF2, MCM7, MCM10, ATF5, DHX29,
AP2M1, PFAS, HEATR3, ITGB3BP, ERCC6L, NDUFS3, CYCS, MCM5, BLCAP, HSD17B10, SRSF3, BID, SMARCD2, FBXO9, ZNF207, FASTKD3, LCMT2, BRCA1, POLA1, CDK4, TIMM23, SPC25, DNTTIP2, ECD, MCMBP,
BIRC5, PGAM4, TFDP1, ORC6, PARG, HMG20B, MS4A6A, EIF5, COA3, TRIP13, B4GAT1, CCNB2, KANSL1, MVP, DUOX1, SUV39H1, DNMT1, CCNA2, ZSCAN5A, NUSAP1, AURKB, TK1, TSPAN6, GET1, RRP1B,
INTS9, PRPF4, CIRBP, CDC7, WDR77, MSH2, CENPS-CORT, C1QBP, SPPL2A, GTPBP8, TMEM165, GET3, NYNRIN, TXNDC9, MIS18A, CENPX, COQ3, MKKS, PSME1, NOL9, TMCO1, RBBP7, GRWD1, UTP3, TOMM6,
SPDL1, PSMD12, TIPIN, PEX3, SLC25A46, CPNE3, NUP62, CCND3, UBE3C, ELAVL1, TMEM109, RRP15, SHCBP1, RTL8C, NOL11, SLC25A10, UBE2G2, COG2, RFC5, RFC3, TUBGCP5, AP5M1, APOO, DFFB, MCM4,
FIRRM, DDX19A, LOC102724594, WDR76, TUBG1, FOXC1, MYCBP, ATP5PF, MS4A4A, RLIG1, NOP16, MAD2L1, HACD3, FAM32A, ELOVL6, MRS2, FLOT2, VANGL1, LRIG1, URB2, LGALS3BP, ATP6V0E1, PSMA2, SETMAR, PSMC3IP,
NELFCD, RBM8A, TBCCD1, PGRMC1, PFN1, DKC1, PSMD6, MCM9, ATP5PB, SRPX, DUT, BRCC3, GAR1, BAG3, SHMT1, SDHAF3, GEMIN4, G3BP1, TTC1, NOLC1, DHFR, TRA2B, CDCA3, CENPU, NDUFB6,
HNRNPF, SNRNP25, BECN1, TMX1, ZWINT, MDH1, CSTF2, SRSF1, HSPA14, STARD7, SEMA6C, ATP5PO, CLUH, WDR37, ACTR3B, TIMM13, ISOC2, AGL, UMPS, GMNN, PPA2, SNRPC, MRPL39, RMI1, GFUS,
SLC5A6, MCAT, POLR2B, GATD3, OXCT1, NUDT1, DNAJC8, TACC3, CDCA4, POP5, NDFIP1, IRF8, DTYMK, CENPN, NDUFA8, PYDC1, HSPBP1, CCNF, SNRNP40, POLR2K, DHX9, TSPYL4, NUP107, POLR3K, KIF11,
GALNT11, MAGEA12, HNRNPR, PRMT1, NME1, RPL26L1, ZNF544, TIMM8A, BRIX1, CDC25A, HYAL2, VAMP7, RBL1, HMGN1, HNRNPM, PPIC, IFT81, F8A2, FAM13B, XPA, RFWD3, TEFM, LSM5, TUBA1B, SYNGR2,
SLC37A4, GTF3C4, FASTKD1, PRORP, CHEK1, WDR82, HAUS7, GNAI3, CROT, UBE2M, CDC6, CISD1, EIF4G1, PA2G4, CBR1, CSAG2, ATP5MF, PDHA1, RFX5, LOC100533997, PAICS, MAEA, HEXIM1, COMMD9, POLR2L,
ASB9, TIA1, ANP32A, RRAGA, PDCD6, NME7, GRSF1, HNRNPAB, HELLS, MRPS7, PCLAF, EBNA1BP2, QTRT2, PFKM, FKTN, NHP2, C1QA, PWP2, MFAP1, SDHB, HOXA4, CDK2AP1, VRK1, HTD2, IVL,
SHQ1, ARB2A, CTSC, ADH5, SF3B5, ZNF629, HARS1, SKP1, CFAP298, STX10, FTO, SEC23IP, DHRS7B, SRSF7, RIBC2, ATP5MC3, ADISSP, POLA2, CCNE2, GIMAP4, NUFIP1, SHPK, SDHC, ABCF3, TUSC2,
OGFOD1, SNRPB, ZBTB24, TCTN1, TRAPPC3, RNPS1, SLC26A2, MRPS14, FANCI, SCML2, SNRPA1, MRTO4, PFDN1, CSTF1, ETF1, ASF1A, TRMT61B, CT55, DCAF6, ZNF200, FBXO5, C1QB, DYNLL1, MRPS34, FABP6,
NPLOC4, H2BC12, NDUFS6, WDR3, NUP93, FXN, RNF14, PSMC2, ANAPC1, CUL2, BMPR1A, FCER1A, REEP1, TNFAIP8, ARPC1A, CSNK1G2, APTX, COPS4, ATP6V1G1, PMVK, MRC1, PCNT, HMGB1, CLCC1, AKAP8,
FUS, NDUFB3, PPP1CB, BEX4, ZNF185, ZNF324B, YTHDF2, TUBA1A, VCP, MLLT11, MAGEA2B, TUBA1C, IL13RA2, TRIM27, PSMB3, CHMP1A, POLR1G, NIPSNAP1, MFSD1, RRM2, MAGEA1, NAT10, SPATS2, DNAJC15, ISCA1,
SLC25A13, PDCD5, ABT1, POLR2E, RPUSD2, VDAC3, MSH6, DPT, CKAP2, KLHDC3, DHRS11, ARHGDIA, TUBA4B, RANBP6, TMEM11, IFT22, RPL39L, PSMD2, IRAK1, CCT5, SIVA1, ASB13, ZNF35, ATP6V0C, TIMM17A,
XRCC5, RPP30, SKIC8, PRPF31, NDUFA6, MFF, COQ2, PDSS1, TFAM, IL32, PAXIP1, ETFB, ADRB2, ARF3, BICD2, SZRD1, KIF4A, RBM14-RBM4, RAD51AP1, COL4A5, UBP1, CLCA2, JPT2, POP7, PUF60,
DNAAF2, PIK3R1, SLC25A14, EED, BCAP31, RBM23, PSMG1, LIAS, DNAJC9, RRM1, URM1, SMAD5, LAS1L, MSRB1, RAB27A, FIS1, DONSON, SERF1A, SYNM, GADD45GIP1, TMPO, HPS6, HOXA7, LSM7, TRMT5,
CTSS, RBM12, TRAK2, CA9, NECAP2, SF3B4, XRCC6, EIF2S1, TUBB, COX7B, KCNJ12, MCUB, DRC9, ITPA, BEX3, HSBP1, SLCO2B1, CIDEB, ZNF106, TWNK, CDK1, CWF19L1, AIFM1, COASY, FAM110A,
NME5, DSCC1, UBAP2L, SLC9B2, HSPE1, ACYP1, TOR1AIP2, TAF7, MTREX, CAV2, BZW2, EIF3B, LAPTM4B, GEMIN6, YJU2, IFT57, ACE, APEX1, SYNPO, DNPH1, SYNCRIP, NISCH, NEDD8, DHX38, HNRNPA2B1,
TRIM32, LYPLA2, TGFBR2, PRR15L, TUBA3E, DERA, NXT1, CDKAL1, TRAIP, RAD51, PYGL, ECHDC1, ADAMTS3, TMEM50B, ARL6IP5, SNRPF, KCTD12, CAB39, ATP5F1C, MIURF, IP6K2, SLC17A6, CACYBP, MAT2B, CDC123,
CDK20, UBL5, COMMD3-BMI1, POLR2D, ATP5F1D, WASHC5, MOSPD3, SESN1, DECR1, PSME3IP1, LSM4, CCT2, FARS2, FKBPL, DEXI, HOXB2, TLE5, UTP20, PITPNB, MRPL3, BCL7C, SERPINA2, EMC8, PRPS1L1, MLF1,
PAQR4, RPS6KB2, AKT1, FAT2, BPHL, MPV17, FAM53C, RPS6KB1, FASTKD4, PRMT5, UNG, CCDC86, MRPS2, CALML5, TNFSF10, SUPT16H, PGGT1B, CUL4A, COMMD8, CDC25C, SYPL1, MTRR, ZWILCH, CCL17, PSMB8,
RAD51C, TRIM9, YWHAB, HOXA2, PARPBP, AUNIP, MAGEA4, DARS2, POLK, OAZ2, PXMP2, NEIL3, PPP2R1A, TSEN34, CASP8, SNCG, DDX1, CLN5, MRPS11, ZNF219, PPP4R3B, GYS1, NFATC2IP, RASSF2, NUP160,
NDUFB7, PCMT1, TTI1, MED4, POLE, PITX1, LSP1, RNF4, UBB, FGFR3, PBK, HMGN2, TEDC2, FKBP5, WRAP53, TBC1D10C, GTF3C2, FCER2, PRKAR2B, GRAMD1B, E2F1, UBE2N, LTBP1, DDX52, CYBA,
DZIP1, CHCHD7, RNF103-CHMP3, GADD45B, CD81, DPYD, SCAMP4, MRPL46, CDC42EP4, CDT1, DES, SPI1, TPGS1, MARCKS, ZDHHC6, DNAAF5, SLC27A3, SRRT, SACM1L, MAPKAP1, PAGR1, CSTF2T, DNAJC11, DCLRE1B, RSRC1,
CSTF3, WWTR1, SELENOT, SRSF9, RIOX1, EXOSC9, LUM, VAPB, TMSB10, LY6D, HSD17B8, EXOSC4, THOC7, LINS1, CREM, IDI1, SOCS5, TARDBP, RANBP1, RAB5C, HNRNPA0, DLGAP5, LAGE3, NOC2L, ACOD1,
TASOR, HMOX2, TRIM14, NAALAD2, NUDT6, HOPX, NDUFB5, TM9SF2, ADAMTSL3, IDH3A, SNU13, UQCRFS1, GLRX3, TUBB4B, MREG, CHMP6, TMEM204, ELP5, AOC3, ZNF83, QRICH1, ICE1, PDE3A, MYO5C, NUP42,
MRPL35, ELSPBP1, OSBPL11, FBXW2, BUD23, SUMO2, NDUFB4, WDR73, ETV1, LRBA, USP14, PGK1, PMS1, ISG20L2, BANF1, YKT6, PRR7, MRPL4, DNAJA1, HHAT, SCARB1, UCHL5, NQO2, IL2RG, ERI2,
FAM216A, OGDH, LRRC31, TPST1, VPS45, PPIH, SEPHS1, PMF1-BGLAP, NRBP1, RHCG, TIMELESS, PIERCE1, SERPINB13, GTF2I, DCTD, UBE2L3, SLIRP, ARHGAP15, MOB4, HCCS, MAPK1IP1L, CRCP, MAP3K6, OSTM1, SCRN1,
HMGB3, TCF21, SEC23A, RNGTT, ZBED8, PLSCR1, CCR7, PPP2CA, TEAD1, TOE1, HDAC3, EXO1, KRT10, TOGARAM1, CLTC, DBR1, TSPYL1, PGC, LSM3, PIK3R4, TLR5, SMC4, MCTS1, SREK1IP1, KRT24,
BBS10, NAA10, RBX1, RRS1, MYH6, GSTA4, PSMA4, BBS1, TSPYL5, TSPAN13, TMOD1, SUB1, CBFB, CNOT1, PLS1, MED7, RAB11A, PDZRN4, RYK, CRNN, HNRNPD, RNASE2, APRT, ZSCAN12, EXTL2,
TLE2, PRC1, IPO9, CRLF3, PRPSAP2, SAMM50, SEC22A, RPS6KA1, RITA1, IDH3B, ATP5MC1, CEP76, IFRD2, STOML2, STATH, NUDC, GTF2E1, SSX2IP, GADD45G, PARP2, MGST2, RPP40, TMEM106C, B4GALT6
